# CPC006 MCF7 24H-ct-200783-10.0

Organism: Homo sapiens
Source: Enrichr library LINCS L1000 Chem Pert
Set type: genes differentially expressed after treatment with a drug or compound
Resource: https://clue.io/

Up-regulated or higher (219):
CYLD, ARF6, DRD1, CDK19, NUSAP1, MLNR, GAS2, PMM2, CT62, ME2, GRIN2C, B3GALT2, B3GALT1, GBE1, NOSIP, PCCB, AMT, DDX56, KLHL21, MPC2, ERAP1, UBQLN2, CSPG5, ANGEL2, CAT,
SPDL1, ERGIC3, CD81, NFE2L2, MVB12B, CTRB2, CD40, PTK2B, FOXJ2, CENPI, GCAT, CREBL2, CRYGC, FDFT1, CDH15, MPIG6B, CCND3, RFC2, F13B, BAG4, OARD1, GRM1, EXOSC5, ARHGAP28, RETREG2,
CARD9, PKP3, BAP1, CAPRIN1, GMPPA, DAP, BUB1, DDX18, CGGBP1, NPEPL1, DNAH9, AK2, AP5S1, MBNL2, FBXO24, ABCA1, ABAT, TCIM, ACAA2, KXD1, FH, DYNLT1, CACNA2D2, MAU2, CROCC,
C11ORF48, FBXL6, BNC2, CCL19, EIF4E2, TBC1D9B, CRELD2, CHPF2, CASKIN2, HNRNPH2, AASS, TP53, ALDOB, ANXA2P1, EDNRA, COLGALT2, DYRK1A, ASB4, FGF5, EFNB2, LOXL1, KCNK7, CACNG4, OR2W1, EIF1B,
PNLIPRP2, CLDN7, CDC42EP1, EMILIN1, ATRAID, AKIRIN2-AS1, ARID4A, ASIC2, FZR1, BLCAP, DTL, HCG4B, HOXD1, CDH10, VWA7, DR1, FANCC, AGL, GAPDH, HOXD9, CACNA2D3, C6orf62, FAM234B, CARD10, KANSL1L,
TLCD3A, MBNL1, ECI2, ADGRB2, FAM50A, CLP1, GPC1, GNAI3, RAC2, APEH, BHMT, SLC35F6, ANKRD12, CTBP1, KIRREL1, ETV2, USP14, LYRM1, SPACA9, TBC1D1, GBX2, MAP2K4, SYNGR3, CEP135, SNHG20,
ABHD2, C12orf43, CAPZA2, CANT1, ACKR5, IL16, HLA-DRB4, EPS8, CNTN1, CD99, ADCK2, ARPP19, CTBS, KCNK1, BORCS6, CLN3, KCNN1, ARHGAP25, HSF4, CHN2, CRABP1, PRC1, CD52, IGHM, AMZ2,
PSIP1, AKR1A1, ACAN, LIG3, C2orf68, GNL3LP1, EPHA3, DTNB, ABI2, EP300, SMC1A, GSTM1, ADRA1A, CCL25, ASB9, EIF5B, CDHR1, CACNA1D, CLN5, LAMA3, SH3BP5, COBL, ADRB3, EDEM3, ADAM17,
ADAM23, FUT1, PRR5, ACAD8, TMEM258, HSPA13, HFE, APBB2, SLF2, HADHA, DIPK1A, HBS1L, ERLIN1, CACNA1I, PROS1, ATP8B3, RABL6, ADH6, HNRNPH3

Down-regulated or lower (248):
AASDHPPT, ABHD2, ACOX1, ADAM20, ADAM22, ADAM5, ADAMTS7, ADAMTS8, ADGRA2, ADGRE3, ADI1, ADK, ADRB2, AGK, AK4, ALAD, ALDH6A1, ALDOC, ALG8, ALPG, AMBRA1, AMD1, AMH, ANKHD1, ANO10,
ANXA2P3, AP3B1, APAF1, ARF1, ARHGAP32, ARHGAP33, ARHGAP35, ARIH2, ARL1, ARL6IP4, ARPP19, ASMT, ATN1, ATP2A3, ATP6V1D, ATXN2L, B4GALT7, BABAM2, BCL6, BECN1, BMP2, C7, CACNG1, CACNG2, CALD1,
CALU, CAP2, CAPN2, CAPN3, CAPN9, CASP10, CBLB, CCDC33, CCDC40, CCDC85B, CD24, CD3G, CD40, CD6, CD80, CDC14B, CDC16, CDC42EP3, CDHR5, CDK16, CDKL3, CEP85, CERS2, CES1, CHRNA4,
CLCNKB, CLEC5A, CLEC7A, CLIC4, CLINT1, CNOT3, CNOT4, CNOT8, COA1, COL4A3, COLEC11, COX7B, CPNE6, CPSF7, CRYBB1, CSHL1, CSTF1, CTTN, CXCL2, CYP51A1, DAPK2, DAPK3, DCAKD, DCP1A, DEFB1,
DENND3, DHX9, DICER1, DIMT1, DLAT, DLG1, DNAAF2, DNAH17, DNAJA2, DNAJB2, DNM2, DNPEP, DOCK9, DPF2, DPM3, DPT, DPYSL4, DUSP3, EIF5A, ELAVL1, ENPP1, ERBB2, ETF1, FAM120A, FASTKD5,
FBRS, FBXO11, FGF14, FLAD1, FLJ21369, FOLH1, FRZB, GABBR1, GABPB1-IT1, GABRA6, GAPDH, GAR1, GAS7, GGA2, GGA3, GINS3, GJB3, GNAO1, GOLGB1, GP2, GPR107, GPR161, GPR37L1, GREM1, GRIN1,
GRIP2, GRSF1, GUCY1A2, H2AC4, HBB, HNRNPL, HPCA, ID2, IFT74, IFT81, IGFALS, IGSF3, IHH, IKBKE, IL22RA1, IL27RA, IMPDH1, ITGA7, KCNN4, KDM3B, KIAA0753, KIF14, KIR2DS2, LBR, LDHC,
LHFPL6, LINC01565, LRRC41, LSR, MARS1, MGRN1, MLLT11, MNAT1, MSH6, MTCL1, MTMR7, NAV2, NET1, NOTCH1, NPEPL1, NPY4R, NPY6RP, NR1H2, NR2E3, NRIP3, NRP1, NRSN2, NRTN, NT5DC2, NUBP2,
NVL, OGDH, OR1D2, OR7E19P, PARD3, PDE4DIP, PHC1, PPFIBP2, PPIA, PTPRO, PVR, QKI, RAB31, RBL2, REEP4, RPA1, RPS6KA1, RREB1, SATB1, SKP1, SMARCC1, SPAG7, STAMBP, STK38, TACC2,
TAOK2, TAS2R13, TAX1BP1, TBC1D31, TCFL5, TGFBR2, TM4SF1, TOR1A, TRAM2, TRAPPC6A, TRPM3, TSPAN15, TSR3, UFM1, WBP1L, WDR83OS, WIPF2, WIPI1, ZNF132, ZNF232, ZNF274, ZNF706, ZNF862
